Gene list: BRD-K94771818
Species: Homo sapiens
Database: Harmonizome dataset LINCS L1000 CMAP Chemical Perturbation Consensus Signatures
Set type: small molecule perturbation
Association: gene-small molecule associations by differential expression of gene following small molecule perturbation
Measurement: gene expression by L1000 assay

Increased expression (155):
CAND2, RAP1GAP, GHR, HSDL2, PCK1, PCMT1, REEP1, ARHGAP28, AK1, ADRB2, RTN1, YPEL5, CD72, HCFC2, OLFML1, ACTR6, CRNKL1, PLA2G2A, SLC25A4, NAGA, PLA2G15, PCYOX1L, PTGDS, AAMDC, ZDHHC3,
OSR2, LEPROTL1, ZNF329, LANCL1, SERINC3, DCN, RPS6KA1, FBLN5, SACM1L, NNAT, SIRT2, ABCA8, RECK, CRTAC1, SNX4, SMPD1, UBE2L6, MAOB, FYN, IL1RAP, ECHS1, HAGH, VPS26A, ASS1, SAR1A,
SCML2, LUZP1, NDUFB11, SKAP2, SNX6, MMP10, CDO1, OTULINL, GLT8D2, CLEC3B, AGTR1, VAMP3, HDAC1, BNIP3, HSPB8, ETNK2, NHS, ABHD10, NUP93, WFS1, ITIH3, TMEM183A, HMCES, TPST1, COX7A1,
PODXL2, ZNF468, FOXO4, TBPL1, GSTT1, VPS33A, KLK3, PPFIA3, GPN3, GNAL, TAF11, MXRA7, TMOD1, CPNE3, SEPTIN6, CHUK, ATP6AP2, GIMAP4, SDF2, PPP1CC, MARK4, RNF5, VASH2, ALDOB, POLB,
LIN7B, DES, SLC48A1, ATP10D, KLK2, TMEM9B, HLTF, PSMB9, DNAJC8, F10, ACOT8, MFAP4, CASP3, SYNJ1, ATP6V1B1, ASTN2, NUP88, TSNAX, XCL1, EIF4EBP2, CTR9, LGALS8, CYTH1, ECH1, YPEL1,
LYPD3, RBFOX1, HOXA5, BLCAP, TRAPPC4, PAQR3, ACHE, KDM4D, SORT1, CXCL6, PAPOLG, STK3, EPYC, IFI6, EPHA3, CKM, VPS45, SLC46A3, ROBO1, MASP1, STMN1, APOB, CSRP2, FBXO3, HCCS,
SLC5A1, RAB4B, SSBP2, ACTR1A, PPP2R5C

Decreased expression (172):
MYC, KCNK5, CCL18, DAZAP1, PILRB, HMGA2, PLEC, RRS1, MICALL1, ZC3H7A, CEBPB, QTRT1, ITGA3, MST1R, BHLHE40, ZNF512B, ASPH, MYO10, WDR74, HMGA1, LRFN4, EWSR1, INTS3, FNDC3B, PLAU,
NR3C1, DVL1, FHL2, TLCD3A, KDM5B, KAT2A, AKAP8, MYO1E, SLC29A1, CEBPD, TNS3, RREB1, ELL, NFX1, HOMER3, LTBR, AGO2, RPS17, RBMS1, ZZZ3, ANXA1, TSR1, POLR3E, SRRM2, FKBP11,
MLLT10, SLC2A1, UPF1, PUS7, TJP1, DCTD, GRWD1, BID, SLC9A8, MTHFS, PHLDA1, ZNF202, ABCC1, RDX, PUM3, PPRC1, KAT6B, CYREN, NSMAF, TFDP1, LAD1, SETD5, UBE2E3, UGGT2, CRH,
INPP1, MS4A2, FOSL1, ZNF692, ADSS2, TCERG1, TCF7L2, OPRK1, RAB11FIP3, RAD50, NOL6, S100A10, MICAL2, AKAP17A, JADE2, GGA1, CBX6, GPR12, IL4R, FLNA, WDR73, ACTN1, U2AF2, PALB2, KHNYN,
SMR3B, GABRD, TRPM6, EIF4B, PRR7, FLNB, CA6, SHC1, NCOR2, GANAB, FKBP2, MYO5C, EPHA2, IL19, SLC25A6, ADORA2B, CAPG, SRRM1, MAMLD1, TNFRSF12A, PERP, CHD1L, KLC2, EIF6, BCAR3,
ANKRD17, DENND4A, LMNB2, ZNF33B, PDCD1LG2, DENND6B, SMAGP, NETO2, ELK3, AMBRA1, PARP6, VRK2, LOXL3, MUS81, INAVA, GABRA5, NOS1AP, KPNB1, ARHGEF2, RBFA, TTLL4, SCAF8, GNAQ, ZC3H4, ZNF282,
CEP170B, LAMC1, IRAK1, CFLAR, NLE1, DDX46, PDIA5, FOXC1, TGIF1, TAS2R7, KCNJ6, FHL3, AGPAT3, IER3, PTPN12, FDX1, METTL3, GRB10, RBM47, PES1, U2SURP, PAXIP1
